Organism: Homo sapiens
Source: Harmonizome dataset CM4AI KOLF21J CRISPRi Gene Perturbation Atlas
Set type: gene perturbation
Association: gene-gene perturbation associations by differential expression of gene A following perturbation of gene B
Measurement: gene expression by RNA-seq

Increased expression (354):
TMPRSS11A, OR10A2, MED7, VSTM2A, TMEM171, AADACL3, LRRC57, CSTL1, PAX5, CACNA1F, ARHGAP30, ASB18, RSPO3, ADAD2, CA1, SLC5A11, BRINP3, RASA4B, ERN2, RIMBP2, HLX, HRH4, LDHD, RHOXF2B, ABCC9,
SOX6, MVK, NYAP1, MAP3K7CL, C1orf53, SLC46A3, EGFL6, MAP7D2, RUNDC3A, HYAL3, ECEL1, FGFR3, B3GALT4, RPH3A, SLC22A6, FAM9B, SLC10A6, TP53INP2, HACD4, ZNF764, PLA2G10, VEGFC, ALDH8A1, HRK, TMEM184A,
OR52A1, CYGB, ACADL, PITX3, ITIH6, TNFSF9, MYL7, PTGER2, PCDH9, MGARP, EHBP1L1, CPB1, OR6A2, PRSS36, SHD, LRRC66, RFX6, BMP1, DNAJA4, CPLX1, HLA-DPA1, TP53TG5, OVCH2, SPINT4, LRRC8C-DT,
AVPR1A, PROP1, GRAMD1C, C2orf72, CADM3, GOLGA6L10, SPIB, PLN, ZNF222, POM121L2, SLC2A4, LMNTD2, TMPRSS5, XKR3, SPATA2L, CD70, FAM13C, NIBAN3, TTLL13, AGA-DT, DUSP13B, TMDD1, LINC02798, H3C13, H4C16,
OR52P1, CFAP73, H2BW2, INSYN2B, CABCOCO1, CFAP119, DNAAF8, MARCHF10, CCN5, LOC122539214, ADORA2A, MROH5, IRF9, TMIE, TNFSF13B, PTPRQ, CAPN13, TM6SF1, TMEM229A, IZUMO1, DDX47, OR52E5, PLCXD3, C1orf216, ZNF98,
ANGPT4, KLHL32, AKAP6, OR7C1, AXDND1, NR1I2, RNF186, CDKL4, CNGA4, COX8C, PPM1M, CACNG2, TMEM179, ARHGEF33, SLC9A2, MYH11, AWAT1, ADGRG1, IL6, GGACT, STYK1, PRSS16, ZNF584, JMJD7, F2RL2,
FAM177B, SPATA1, CLEC4G, CBX4, TNFRSF25, LMOD2, CCDC184, IL19, GRIN3A, DENND1C, P2RX3, RNF128, LRRK2, KLK14, SLC52A1, SCT, ZNF624, NGF, VAX2, FNDC5, TMEM132D, CLIC2, SMAD9, RABGGTA, SIT1,
GRK7, PHYHIP, GLOD5, UBE3C, HOGA1, RNFT1, F11, ZFP92, NPY1R, TYR, SLC22A2, AHRR, HLA-DMB, PCSK2, KCP, C10orf105, DENND2D, SYT3, ADRA2C, ZNF837, GJC2, GOLGA8K, CCDC170, DLEC1, MAGEL2,
EFCC1, SLC22A31, ILDR1, LRRC17, BEAN1, ARHGEF37, CFAP61, CRYBA1, SLC17A8, TAPBPL, LSMEM2, ZNF750, SPHKAP, TSPYL6, USP18, CRHBP, GPR68, CNTF, ARHGEF6, KCNH4, GREB1L, CBFA2T3, LPAR6, DISP2, ZNF471,
GPRC5A, CIDEC, HSPB9, FITM1, CELA2B, RGPD5, SNTN, SLC24A5, SLC30A10, PTGDS, FITM2, GABRG1, C17orf100, LAMP5, TMEM213, GRAPL, CPZ, PURA, ZNF396, ITPKB, P2RX7, GBA3, ZP1, ANKRD31, TSPAN32,
TMEM86B, NBPF8, CALD1, COL11A2, KCNK18, NPAS4, PRCD, ADGRL2, GPC6, TMCO6, HSPE1, ZDHHC7, ATP6V0A1, NPIPB11, SLC17A9, LRRN2, DNAJB9, PKD2, NAALADL2, STK39, CACNA1E, FRRS1L, GRHL3, ZBED8, CLN8,
POLR2J3, FCHSD2, CYB561A3, CAMKV, GPC4, SLC50A1, NUP42, ADCY2, RPA2, QDPR, UBAP2, GUCA1B, ORAI1, TAF1B, OSER1, TIMM8B, RNPC3, DCUN1D4, CEP89, NPAS3, SOX3, TSLIG1, NUMA1, MRPL18, MYEF2,
ATP5F1E, DDX28, SLC4A7, SAMM50, CHST7, NCOA2, COPB2, MTMR14, EMD, PTPRN2, ZNF766, HIGD1A, TTC39B, ENC1, SNX33, PRPF3, KCTD17, NDST2, LCA5L, LMF1, CPS1, CNKSR1, ADGRG6, ADORA2B, CPSF7,
NCAPH2, DRC9, KCNH6, HMX2, PAH, LRRC37A3, DLC1, VEZT, G3BP2, GFPT2, DMAC1, HNRNPH2, KIF22, DENND2A, PPT1, ITM2A, NEXN, ELMO1, BLM, XDH, BMP6, GRID2IP, GDAP1L1, CHCHD3, MED23,
SERTAD2, ZNHIT2, ZDHHC16, GLIS3

Decreased expression (167):
HEXIM1, PRR19, PRR5, ARMCX5, SLITRK4, CA10, SAMD10, TFIP11, PAOX, RASGEF1B, NBPF10, JPH2, ABCC10, SLC1A4, MMP14, ZNF394, RNF212B, ASB16, GSTM4, PNMA6A, CACNB1, ACTR8, SLC44A4, ZNF287, OSMR,
CDK5R1, FOSL2, TAF6L, DTX1, BTBD17, SEMA4F, CRYBB1, H2AC16, PNMA8A, H2AC14, KCNQ4, H2AC7, CDH20, HSPA4L, KBTBD3, CENPVL3, FAT2, H3C4, C8orf58, SAXO4, C19orf85, CCR5AS, CCDC194, THAP9, EAF1,
WDR83, DNAJC27, MAN2B1, CDO1, MGST2, KIF5A, INSIG2, CAB39L, ZNF91, ITPKC, GSDMD, KIF17, TADA2B, CISD3, CAPN5, UPK3BL1, NXF1, PIN4, PLOD3, DVL1, YPEL3, OSBPL11, SMARCE1, KIAA2013, ECD,
CHURC1, RAB30, EIF2S2, NUDT14, POLL, EPRS1, FLNB, FANCE, RITA1, WDR47, C1QL1, NTMT1, XRCC3, ZNF431, SKA2, APOBEC3B, SLC2A8, C20orf203, LIPT1, CMYA5, WDR54, ZNF614, FBXL16, E2F2, LAD1,
ANO7, GPX7, RAP2B, HPDL, ARFRP1, PLA2G7, FIGNL2, WASF3, NAA50, TCEAL2, CTCFL, TOR1B, PAICS, PIANP, DAB1, WDR18, UBE2Q2, ZNF765, AP1S2, BUD23, CRIPTO, STAU2, ZNF713, CDH13, H2AC25,
GLIPR2, TENM2, YTHDF2, CSNK2A1, NTS, PODXL2, VWA5A, TPGS1, ABHD14A, ICAM1, BNIP1, IFNAR2, PLEKHH3, TOP2A, AKAP1, NUCKS1, OMA1, DAZAP1, ZNF264, ZNF160, ZNF33B, APLP1, PI4KA, GNG4, PSMC6,
PRMT1, C2orf42, ANKMY1, CHCHD4, RIN3, TFAP2C, GPKOW, UBE2D4, ARHGAP24, TMEM129, CDK17, EPHX2, PHYHD1, ST8SIA3, SLC30A9, PLPP6, CREBBP

Gene list: SDF2
stromal cell-derived factor 2. The protein encoded by this gene is believed to be a secretory protein. It has regions of similarity to hydrophilic segments of yeast mannosyltransferases. Its expression is ubiquitous and the gene appears to be relatively conserved among mammals. Alternate splicing results in both coding and non-coding variants. A pseudogene of this gene is located on chromosome 15. [provided by RefSeq, Dec 2011] (NCBI Entrez Gene Database, 6388)
